Organism: Homo sapiens
Source: Enrichr library LINCS L1000 Chem Pert
Set type: genes differentially expressed after treatment with a drug or compound
Resource: https://clue.io/

Up-regulated or higher (64):
CA2, SLC1A4, SLC7A11, PSAT1, TRIB3, CALML5, ASS1, AKR1C2, COL3A1, ASNS, SELENOP, PHGDH, ALDH2, NQO1, CAPG, PSAP, SARS1, DDX17, SCGB2A2, LAMP1, NID1, ARHGEF2, CAST, AKR1C3, MTHFD2,
ADIRF, CBS, NEBL, ANK3, CYBRD1, TXNIP, ANPEP, CTH, RASSF2, SSBP2, MME, RAB38, HMOX1, NUPR1, IGKV1-5, IFNGR1, AKR1C1, IFI44L, CD9, GSN, RAP1GAP2, KRT16, CHAC1, PCK2, DDIT4,
ABCA1, ATF4, HSPA2, OLFML2A, SET, KLF9, TPBG, TSC22D3, KRT17, YARS1, CPT1A, LAMP3, CAMK2N1, IGHM

Down-regulated or lower (45):
ABCC5, ACTG2, BNIP3, C3, CCL2, CCNE2, CDH2, CETN2, CFLAR, DHCR24, DHCR7, DPYSL3, EPHA3, FABP5, FAM162A, GNAS, GPRC5B, GYS1, HMGCS1, HSPE1, IDI1, IFT57, IGFBP3, IGFBP5, INSIG1,
KCTD12, KIF20A, LEF1, LRIG1, LRP4, LTF, MSMO1, PGM1, PLK2, PLOD2, POLR2H, PSMD2, SEC61G, SERPINE2, SQLE, SRGN, STC1, TFF3, TGM2, TNFAIP3

Gene set: LJP005 HA1E 24H-neratinib-1.11
